Gene set: G6PD
Species: Homo sapiens
Database: Harmonizome dataset LINCS L1000 CMAP CRISPR Knockout Consensus Signatures
Description: glucose-6-phosphate dehydrogenase. This gene encodes glucose-6-phosphate dehydrogenase. This protein is a cytosolic enzyme encoded by a housekeeping X-linked gene whose main function is to produce NADPH, a key electron donor in the defense against oxidizing agents and in reductive biosynthetic reactions. G6PD is remarkable for its genetic diversity. Many variants of G6PD, mostly produced from missense mutations, have been described with wide ranging levels of enzyme activity and associated clinical symptoms. G6PD deficiency may cause neonatal jaundice, acute hemolysis, or severe chronic non-spherocytic hemolytic anemia. Two transcript variants encoding different isoforms have been found for this gene. [provided by RefSeq, Jul 2008] (NCBI Entrez Gene Database, 2539)
Link: https://ncbi.nlm.nih.gov/gene/2539
Set type: gene perturbation
Association: gene-gene associations by differential expression of gene A following perturbation of gene B
Measurement: gene expression by L1000 assay

Increased expression (250):
RPS4Y1, CHP1, LXN, HSPA1A, PRKAR2B, PROM1, RGCC, TLCD3A, ADM, ASPH, CSTA, CXCL8, KANK1, DHDDS, CLCA4, NPTX2, ALDH1A1, RARRES1, FCGBP, ADI1, ATF3, CYP4B1, LTF, MT1X, FN1,
LYZ, CXCL1, PSCA, C3, LGALS13, LCN2, RHOB, IL1RN, SIK1, KRT15, FABP4, KRT13, BEX4, ELANE, KDM5D, ALDH3A1, COX7A1, CNN3, GPX2, MYB, A2M, F3, SORBS2, MT1M, COQ8A,
ALDH2, GPX3, IKBKE, EPS8, ABLIM1, C1S, DEPP1, ST6GAL1, TPPP3, PLIN1, IRS2, CEACAM5, MMP9, FABP5, TSPYL5, G0S2, MT1G, CHI3L1, NDRG2, STEAP1, FAM13A, SPARCL1, SPRR3, ADGRG6, SGK1,
TCL1A, SERPINF1, SOD2, H1-2, ATP6V0E2, WEE1, BAMBI, MGP, RARRES2, EIF1AY, IL1R2, SORBS1, AKAP12, ADIPOQ, DLK1, MBD2, DDX3Y, POU2AF1, DEFB1, AHSG, BTG2, MXRA5, MT1HL1, MT1F, EMP1,
SERPINA3, NMB, MT1E, CRISP3, S100A9, FXYD3, ID3, SAT1, MCAM, CA2, PCNA, GLUL, CEACAM7, SPTBN1, DCHS1, MUC4, UCP2, CEACAM6, NME4, PDK4, PCGF2, RETREG1, LCP1, HHEX, GCNT3,
MTUS1, NT5E, NID2, JAG1, SPINK5, CFB, SCPEP1, CXCL6, ITIH5, CAB39, ZMYM2, AQP9, PPP1R3C, PLTP, CP, IRAK3, CHPT1, CMAHP, S100P, EHBP1, MS4A3, MSMB, H1-0, GABRP, MB,
CTSH, POLR2D, PTK2, BIK, ASPN, HLA-B, CD74, C5AR1, TCIM, KDSR, TTC9, SERPINB3, CITED2, MYO1B, MT1H, SELL, ENOPH1, NCAM1, SLC38A2, PTBP3, S100A8, GSR, TMBIM1, TNFSF10, PLA2G2A,
TSC22D1, CCDC81, CFH, PAPSS2, COL15A1, CRNN, FGB, H1-10, SLC24A3, PCK1, SAA4, WWOX, TCF7L2, CYP1A2, ADH1B, ADH1C, CALR, FERMT1, ECM2, ARHGEF6, CYP1A1, CXCL5, APOA2, PDCD4, CLC,
RBPMS, TM4SF1, FOSB, RAB13, CD55, RAP1GAP, POSTN, CEBPA, VRK2, AGT, MPO, PALMD, AZU1, HOXB2, GPX1, BGN, TMEM45A, DCT, CLEC11A, GRAMD2B, TRIM24, WFDC2, EIF5A, CTSE, FZD4,
PEG3, CSF2RB, MPZL2, TOB1, EPAS1, S100A14, PIR, PLA2G4C, KRT19, ATP1A2, PLCXD1, OPHN1, LY6D, LARP4, MDM2, SCD5, FMO3, AEBP1, UCHL1, SERPINB2, CLTB, ARG2, MGLL, ITIH2, COL11A1

Decreased expression (249):
NFKBIE, RB1, CX3CR1, ENC1, CANT1, CDC42EP3, ENPP2, IL13RA2, CXCL14, NFATC3, DACH1, PLAT, GZMB, AUTS2, SLC38A1, AOC1, GLS, GLIPR1, TMEM176B, CTSZ, DEGS1, AGR2, CALB1, LAMP5, CTSW,
IKZF1, CLIC3, CERK, TMEM176A, XIC, ABCB1, GZMH, NEFH, GUCY1A1, CCL4, EXT1, CYBRD1, PRF1, KCNE4, VEGFA, NKG7, PTGER4, CD8A, NPR3, TENT4A, DIO2, IGF2BP3, FLRT3, PPIC, ANK2,
NDUFS6, IER5, GZMA, SLIT2, CCL5, PDZK1, SNAP25, ALOX15B, AKR7A2, GLO1, SERPINI1, ARPP19, AKR1C3, ALDOB, GPR88, WNT5A, MEA1, ZNF589, FBP1, AKR7A3, KLF10, TARP, NDRG1, GAPDH, CDH11,
PTN, DDX10, PLCB1, PDGFC, LPCAT1, NECTIN3, COL4A5, EDNRA, ADGRL2, NTS, TLE4, HOPX, PLSCR3, FZD2, ALDH1A2, P2RX5, POGLUT2, FADD, HPCAL1, PIP4K2A, OASL, GNLY, PENK, SMAD6, CASP1,
ITM2B, GSTM3, EFNB2, IL7R, COL14A1, CISH, CHST12, RGS4, TXNIP, CLIC1, GPM6A, ADO, ENO1, MLPH, LRRC17, ABCC3, PPP1CA, NELL1, TPBG, ACP5, JADE2, PKP4, CUTA, RFC2, ECI2,
PLXNA1, BATF, NPRL2, ILF2, COXFA4, NBPF10, SPANXD, CPS1, MAGEA1, DUSP7, AIMP2, MYRF, SUPV3L1, DSP, IL10RA, SRD5A1, CGA, TOR1A, HOMER1, RDH14, PPBP, MYLK, HDAC1, PALLD, CDK17,
FOXF1, CLDND1, CAMK1, P4HTM, DPYD, DCBLD2, FBN2, BCAT2, GNG11, HAS2, F13A1, NENF, PPP3CA, EFHD1, TENM3, PEX6, ERH, DOCK10, NDNF, MAGEA3, SERPINB8, SERPINB6, THY1, MEIS2, FIS1,
KLRK1, MANF, TOMM34, TRIO, LY6E, PAK1, IL2RG, SHMT2, PPP1R13B, GALNT11, EDF1, ADCY3, ATP5MF, EIF3B, MBL2, HPRT1, GGT1, MRPL24, RPA3, ITGAL, CTSC, HAL, SI, PPFIA1, NDUFS8,
IFNG, SFN, KRT14, CYCS, ADCY9, XCL1, H2BC12, FCER2, ADAR, HINT1, ANXA5, SNX11, ANO1, LPXN, CST7, STAT4, CCR5, SEMA6A, PIK3C2B, SACS, CCNB1, PRDX2, COL4A6, LDOC1, HGF,
FCGR2B, CPVL, SERPINA1, NQO2, MYBL1, TMEM106C, SLC14A1, GSTT2, ODC1, ATP8A1, SLC35F2, ESR1, DIRAS3, KCNMA1, IL2RB, AP2B1, AP2M1, ITGB4, CHTOP, F2R, CLDN3, EIF4G1, TCFL5, RYBP
